Gene list: LJP006 HS578T 3H-XMD-1150-3.33
Species: Homo sapiens
Database: Enrichr library LINCS L1000 Chem Pert
Set type: genes differentially expressed after treatment with a drug or compound
Resource: https://clue.io/

Up-regulated or higher (25):
BANK1, BCL6, CDKN1A, DDX3Y, DNAJB1, GDF15, GNB5, GSN, H2AC6, JUNB, NELL2, NR4A2, PLAT, PRKAR2B, PRKCH, S100A9, SCPEP1, SELENOP, SELL, SERPINF1, SOX11, SPTLC2, TSPAN13, ZFP36, ZMAT3

Down-regulated or lower (36):
GOLT1B, POSTN, ITGB1BP1, MT1F, HOXA10, IRS2, ENPP2, NEDD9, MT1M, FGFR2, PDE4D, CDC42EP3, THBS1, SULF1, ADIRF, DKK1, ATP2B1, JAG1, CD40, CCL2, CCND2, XIST, TNFRSF11B, SLC39A8, TNS3,
CRIP1, SRGN, ARNT2, KCNJ15, SPINK1, ALDH3A1, MTF2, ACTG2, NUAK1, GBP2, CPE
